# BA-37-NF64_10uM

Organism: Homo sapiens
Source: Harmonizome dataset NIBR DRUG-seq U2OS MoA Box Gene Expression Profiles
Set type: drug perturbation
Association: gene-drug perturbation associations by differential expression of gene following drug perturbation
Measurement: gene expression by RNA-seq

Dose=10uM, Fenofibrate, APOA1 Expression Enhancers;PPARalpha Agonists targeting PPARA (Novartis, 3339)

Increased expression (11):
RPS18, RPL18, LSM7, RPL36, RPL18A, HSPB1, PPDPF, TMEM258, POLR2I, COX8A, FES

Decreased expression (1):
NABP1

Link: https://pubchem.ncbi.nlm.nih.gov/compound/3339
